Organism: Homo sapiens
Source: Enrichr library Diabetes Perturbations GEO 2022
Set type: genes differentially expressed in disease samples or models against controls
Resource: https://appyters.maayanlab.cloud/#/Gene_Expression_T2D_Signatures

Up-regulated or higher (195):
ACAA2, ACACB, ACADL, ACOT1, ACSF2, ADAMTS9, ADCK1, AFM, AGR2, ALDH1A1, ALDH2, ANGPT1, ANGPTL4, ANO1, APOC1, ARHGAP28, ARHGDIG, ARHGEF26, BCHE, BMP7, BMPR1B, BOK, C1QBP, CACHD1, CAPN6,
CARHSP1, CCK, CCKBR, CD36, CDC42EP1, CELSR1, CHAD, CHN2, CLDN10, CLIC6, CLYBL, CP, CYBA, DCN, DCTD, DCTPP1, DHRS3, DRAM1, ECH1, EDARADD, EFHD1, EGR2, ENTPD1, ERP27, ERRFI1,
FABP4, FABP5, FAM13A, FAM149A, FBP2, FETUB, FIGN, FMO2, FXYD1, GABRA4, GALK1, GALNT3, GALNT7, GATA4, GCNT1, GDF15, GJB1, GLS2, GNA14, GPC3, GPIHBP1, GRHL2, GSTA4, GSTO1, GSTT2,
HIGD1A, HMGCS2, HOMER2, HSD17B10, HSD17B13, HTRA2, IER2, IFRD1, IGF1, IGSF23, IL22RA1, ISLR, ITGA6, ITIH5, ITM2A, KCNQ5, KIT, KLF15, KRT20, KRT23, LFNG, LGALS1, LITAF, LMO4, LXN,
LYAR, MADCAM1, MAOA, MARCKSL1, MECOM, MFAP4, MGAT4A, MGMT, MGST1, MIA, MME, MMP15, MMP2, MOSPD1, MPZL2, MYB, MYC, MYO16, NCCRP1, NDRG2, NFIA, NIT2, NOTCH2, NPHS1, NR0B2,
NR5A2, NREP, NTN1, NXPH2, ODC1, ONECUT1, PADI2, PARM1, PDE4D, PDE8B, PDK4, PENK, PGA5, PHGDH, PIPOX, PLEKHF1, PM20D1, PPP1R14B, PSAT1, PTGER4, PTGR1, PTPN3, RAB38, RAP1GAP, RARRES1,
RBM3, RBPJL, REST, RNF125, RNF212, RPL12, RPL14, SCARA3, SEMA5A, SERPINA6, SGK1, SHANK2, SHROOM1, SLC12A8, SLC28A3, SLC30A2, SLC38A1, SLC38A3, SMAD3, SMOX, SMTNL2, SOSTDC1, SOX4, SPC24, SPDEF,
SPP1, SRD5A1, STAT4, STRA6, SUCLG2, TAF1D, TC2N, TGIF1, TINAG, TLE6, TMEM45A, TMEM97, TRIM50, TSPAN1, TSPAN6, TST, TTPA, UMOD, VSIG2, WWC1

Down-regulated or lower (191):
ABCC8, ACTA2, ADRA2A, AFF2, AHI1, AMPH, ANKS4B, AS3MT, ATP2A3, B3GNT3, BACE2, BEST3, C3AR1, C8B, CADPS, CAMK2B, CCL3, CCL5, CD274, CD74, CDH2, CDH8, CELF3, CERKL, CHIC1,
CHST11, CKB, CNNM1, CNTN1, CORO2B, CPE, CRYBA2, CXCL9, CYTL1, DAPL1, DCX, DDX60, DEFB1, DIO1, DISP2, ECE2, EMB, EML5, ENO2, ENPP2, ENTPD3, EPB41L3, EYA1, FABP2, FAM135B,
FAM171B, FILIP1, FMN2, FRMD5, FRZB, G6PC2, GBP2, GBP4, GDAP1, GDAP2, GJD2, GNAO1, GNG12, GPR137B, GPR158, GPX2, GPX3, GRIA2, GRIN1, GTF3C2, HAPLN1, HAPLN4, HEPACAM2, HERC6, HSPA4L,
HSPH1, ICA1L, IFIT1, IFIT3, IL1R1, INA, INSM1, INSRR, ITIH4, KCNH1, KCNH6, KCNK16, KCNMA1, KCNN3, KIF12, LGALS3BP, MANEAL, MAP3K15, MAPK10, MNS1, MSLN, MUC4, NELL1, NKX6-1, NPY,
NRXN1, NTRK2, OAS2, OLFM4, P2RY1, P2RY6, PAPPA2, PAPSS2, PCSK1, PCSK2, PDE10A, PDE5A, PDYN, PEG3, PHACTR1, PHYHIP, PLA2G1B, PLA2G2F, PNLIP, PPP1R1A, PRLR, PRNP, PRSS53, PRUNE2, PTPRN,
QPCT, RAPGEF4, RASGRF1, REG3A, REG3G, RFX6, RGS16, RGS7, RIMBP2, ROBO2, RTP4, S100A4, S100G, SAXO6, SCG3, SCG5, SCRN1, SERPINA10, SEZ6L2, SLC16A10, SLC24A2, SLC2A2, SLC30A8, SLC35F1, SLC38A4,
SLC7A14, SNAP25, SPC25, SPHKAP, SPOCK1, STEAP2, STXBP1, SUOX, SYN1, SYP, SYT4, SYT5, SYT7, SYTL4, TAAR1, TAT, TCEAL3, TM4SF4, TMEM130, TMEM59L, TMEM63C, TMIGD3, TMOD2, TOX3, TRIM9,
TSGA10, TSPAN7, TTC28, TUBB3, UCN3, UNC13A, UPB1, USH2A, USP18, VDR, VIL1, VIP, VSNL1, WNT4, ZDHHC2, ZDHHC22

Gene list: GSE41203 2Vs4Wk NonObeseDiab Mm Chip Islets
Study: GSE41203
